Organism: Homo sapiens
Source: Enrichr library SysMyo Muscle Gene Sets
Set type: genes differentially expressed in disease samples or models against controls
Resource: http://sys-myo.rhcloud.com/

Down-regulated or lower (61):
ABI3BP ACP2 ARHGAP11B ARHGEF25 ASAP2 BRD10 CD24 CD99L2 CDC50B CHUK COL12A1 CTD-3035K23.7 CTSLP8 CYP4A22 EMILIN2 ERO1B EXOC4 FHL3 GABRE GARRE1 GNG2 HK2 HSD11B2 ITGA11 LINC00939
LMBR1L LMO3 LYSMD1 MCOLN3 MRAP MT-CO2 MT-ND4 MUC16 MYADM MYO5C NFKBIZ NOVA1 OXCT1 PACSIN2 PFKM PRKY RAC1 RNF166 RP11-1C8.6 RP11-283I3.6 RP11-999E24.3 SCD SLC39A7 SLC7A11-AS1 SP2
SREK1IP1 SUN2 TMEM38A TOP6BL TTN-AS1 VPS13D ZKSCAN8 ZMAT2 ZMPSTE24 ZNF273 ZNF768

Gene set: MGS652 Human skel muscle age10y or less POLG1 mut v healthy GSE18715
Study: GSE18715
